# Metabolomics Discloses Pivotal Arachidonic GSE103940 1

Organism: Homo sapiens
Source: Enrichr library RNAseq Automatic GEO Signatures Human
Set type: genes differentially expressed between conditions of a GEO RNA-seq study

Up-regulated or higher (250):
ABCA5 ACADSB ADAT2 AGMAT AGO3 AKT3 ALG10B ANK3 ANKRD12 ANKRD26 ANKRD49 AP000769.1 APOOL APPBP2 ARGLU1 ARHGAP5 ARL14EP ATAD5 ATG12 ATM ATP8A1 BACH2 BBS10 BBX BCL2
BIRC3 BLZF1 C2orf92 C5orf24 CAMK4 CARF CCDC146 CCDC50 CCNC CCNT2 CCP110 CCT6A2P CD47 CDIN1 CELF1 CEPT1 CLASP2 CLDND1 CLEC2B CLK1 CLK4 CLNS1A CMTR2 CNOT6L CNOT7
COPS8 CREBZF CTDSPL2 CUL5 CYLD DARS1 DCAF16 DCAF17 DGKE DIS3 DNAJB14 DNAJC2 EDRF1 EEF1B2 EIF4A2 ENOSF1 EP400P1 EPM2AIP1 ERGIC2 ETAA1 FBXO22 FKTN FNBP4 FSAF1 GAN
GCNT4 GIMAP2 GMCL1 GMFB GOPC HAUS3 HAUS6 HYCC1 HYKK ICE2 IL6ST INO80D INTS8 KHDC4 KIAA1143 KLF12 KLHL24 KLHL36 KLHL42 KMT2A KRR1 LEF1 LEPROTL1 LIN52 LRRC37BP1
LRRC58 LSM8 LUC7L3 LYRM7 MALT1 MDM4 MED28 METAP2 MGAT4A MITD1 MPHOSPH9 MTF2 MTMR9 MTO1 MTRF1 N4BP2L2 NABP1 NDUFAF6 NEMP1 NPAT NR2C1 NSA2 NUCB2 NUCKS1 OBI1
OGT PARP15 PAXBP1 PBRM1 PCNX4 PDE7A PEX1 PEX2 PHC3 PLAG1 PLCXD2 PLEKHA1 POGLUT1 POGZ POLK PREPL PRPF39 PSIP1 PSMA3 PSMC6 PTPN2 PURB RAB30 RBAK RBM25
RBM26 RCAN3 RCN2 RICTOR RO60 RORA RPL32P3 RPL34 RPL39 RPS27A RPS3A RRN3P1 RSL1D1 SCAI SEPSECS SH2D1A SH3YL1 SINHCAF SLC16A7 SLC23A2 SLC25A30 SLC25A36 SLC33A1 SLC35F5 SLC4A7
SMAD5 SNTB2 SPPL2A SRRM1 SRSF10 SRSF11 SRSF7 SUV39H2 TBC1D4 TC2N THAP6 THEM4 THUMPD1 TMCO1 TMEM106B TMEM126B TMEM168 TMEM263 TMEM65 TMTC3 TRAT1 TRIB2 TRIM52 TRMT11 TRNT1
TRPM7 TTC14 TTC32 TTC39B TTC39C TUBGCP4 TXK TXLNGY UBE3A UBN2 UBXN4 UFL1 UHRF2 URI1 USP16 USP37 USP45 USP53 VPS13A WDR5B WDR75 WDR89 YTHDC2 ZBTB20 ZBTB25
ZC3H12D ZC3H8 ZKSCAN8 ZMAT1 ZMAT3 ZNF10 ZNF121 ZNF195 ZNF224 ZNF234 ZNF302 ZNF322 ZNF506 ZNF558 ZNF587 ZNF644 ZNF677 ZNF708 ZNF717 ZNF736 ZNF780B ZNF791 ZNF83 ZNF84 ZSCAN30

Down-regulated or lower (250):
PCBP1, HMBS, FZR1, KANK2, SPARC, CDKN2D, PTPRN, GFUS, SIAH2, EIF2AK1, PRDX2, ADD2, KLF1, YY1AP1, PTK2B, YBX3, JAZF1, RNF208, RAB11B, TMEM86B, MRC2, MAF1, COPA, OAZ1, EVPL,
TOLLIP, PSMD2, PPEF2, CDC42EP4, HAGH, HEMGN, INPP5K, HDAC6, SRXN1, NUCB1, WWP2, TSPAN5, RSU1, ABLIM3, F13A1, FAM117A, RNF123, FBXO9, UBALD1, ASCC2, HDAC5, TGM2, CA1, ESAM, NATD1,
SEC14L1, SLC38A5, WDR1, FLII, IFI27, SRRD, UBAP1, FURIN, FLNA, EIF3B, IFIT1B, VIL1, RANBP10, NR1H2, H2AJ, TRIM58, GBGT1, SF3A1, PLLP, SLC7A5, BCL2L1, MCOLN1, FAXDC2, SLC6A9, TLN1,
RNF40, GMPR, TMCC2, GUCD1, SAMD14, SH2D3C, EMC3, ATOSB, GLRX5, SNCA, SPTB, MIMS2, FECH, RBM38, DMTN, FBXO7, HK1, PNPLA2, TNXB, TNS1, PEAR1, RXRA, PCGF5, USP32, H2BC12,
RRP12, MFN2, PCSK6, KLC3, ROPN1L, ATP6V0C, MKRN1, CTIF, GSK3A, NFE2, ITSN1, ODC1, ARHGAP6, TMOD1, ATP5F1B, LRRC32, ADD1, CDC34, GPKOW, SSBP3, SELENBP1, CSF1R, ARHGEF12, AP2A1, UBB,
HDLBP, VSIG2, SELP, AP2M1, E2F2, GP6, OR2W3, SMOX, STK11, PSMD4, ANK1, SLC14A1, PHOSPHO1, THBS1, MED25, CNPPD1, AQP1, RAD23A, BSG, SLC4A1, WDR81, ZER1, WBP2, DNAJB2, MXI1,
H3C10, BPGM, IGF2BP2, FRMD4A, DDB1, HPS1, MOB2, DIAPH1, ARF1, GPX1, RAB3IL1, GPR146, AHSP, TAL1, SLC22A4, TBC1D25, OGDH, MICAL2, PIP4K2A, CXCR2P1, PPP2R5B, SMIM3, GFI1B, FOXO4, PGRMC1,
TMEM158, BCAM, BABAM1, WDTC1, SLC25A38, HGS, GLUL, MAP2K3, PPP6R1, PRR5, HBD, HDGF, PTGS1, H2BC21, RUNDC3A, CTSB, BRAP, TENT5C, EPB42, AP2S1, SFRP2, POLR2A, SMIM5, PLVAP, WDR45,
CYB5R3, NRBP1, SLC2A1, SLC1A5, EIF1B, DENND1A, EMID1, DCAF11, GSPT1, MARCHF8, ACKR1, ZMAT2, RETREG2, CAPN1, AKT2, ALOX12, CTNNA1, ITGB5, POLL, SEC14L4, PIM1, PSMF1, H2BC11, AP2B1, ABCC3,
POP7, ADIPOR1, NAPA, SLC6A8, ITGB3, CREG1, CDIPT, OSBP2, MYH9, SP2, ELOF1, BAG6, MFSD2B, KIF3C, UBE2O, PCBP2, DYRK3, RNF10, PINK1, NFIX, STRADB, MPP1, ALAS2, TRIM10, DCAF12

Study: GSE103940
